# CPD003 MCF7 24H-trifluridine-10.0

Organism: Homo sapiens
Source: Enrichr library LINCS L1000 Chem Pert
Set type: genes differentially expressed after treatment with a drug or compound
Resource: https://clue.io/

Up-regulated or higher (80):
AARS1, ABCA5, ABCA6, ACSBG1, ADAP2, ADH5, ADO, AP1M2, APMAP, APOA1, APOE, ARHGAP25, ARL4A, ARL6IP1, ARPC2, ATP2A3, BATF, BIK, C6orf62, CA3, CACNA1D, CACYBP, CCDC106, CCHCR1, CDC20,
CDH8, CDK2AP1, CEBPD, CEP83, CFLAR, CHL1, CHMP7, CHN2, CIAPIN1, CLCN7, CNPPD1, DSG2, DUSP22, ETV2, EYA2, FAM135A, FASTKD2, FOXL1, FRS2, GHR, GNAS, H2BC21, HEBP1, HILPDA, HLF,
HLTF, HYMAI, IL16, IL21R, IMP4, IQGAP1, ITGAE, ITGB3BP, KBTBD2, LRBA, MYO1F, NAXD, NOP14-AS1, NOSIP, NR1H2, NUP133, NUP214, NVL, OGT, OR2S2, PLK1, PPWD1, RAB3GAP2, SH3BP5, STX16,
TMEM59L, TP53, UBQLN2, XYLB, YIPF1

Down-regulated or lower (49):
ADAM5, ANKRD36BP2, ARMC8, ASB1, ATP2A3, AVEN, BAD, BTN3A1, CALML4, CCNC, CD47, CD6, CD84, CDC14A, CHML, CNIH1, COA1, COCH, COL4A3, COX7A2, COX7B, CRELD1, CRYBB1, DAXX, DEGS1,
DNAJC6, EIF3M, EML3, FLT1, GBP1, GP1BA, GPATCH3, GRK3, HROB, IL27RA, IMPG1, ITGB5, LY75, MGRN1, NGRN, OR1D2, OXCT1, PAICS, PTGDR, RETREG2, SFN, SGF29, STAT5B, ZC2HC1C
